Organism: Homo sapiens
Source: Enrichr library LINCS L1000 Chem Pert Consensus Sigs
Set type: genes differentially expressed after treatment with a drug or compound
Resource: https://maayanlab.cloud/sigcom-lincs/#/Download

Up-regulated or higher (246):
IVL, TNFAIP6, FKBP11, SEMA4C, FBN2, TNFRSF17, SLAMF7, TTC27, EIF5A, DTYMK, GRPEL1, SETDB1, B9D1, ORM1, HBD, ATG3, ALDH1A3, KCMF1, CA6, ERF, CAVIN3, CXCR2, SPRY4, ZYX, TFAP2A,
CCDC86, IL1A, BAG1, FEZ1, SNCA, MMP10, ATIC, FST, FBL, ZNF544, TFAP2C, CDK17, TCF3, TMEM176B, NACC2, PRPF19, RDX, SEMA3C, TEAD4, DDX10, SIGMAR1, LRRC8D, RRP12, PHLDA3, ALG5,
RCBTB2, SOCS2, GNAI1, RSL1D1, TIMM22, U2AF1, PNO1, NOP16, IFITM3, MRPS18B, CDC42EP3, TSR1, EPHA2, GAR1, PHLDA1, PF4, LTBR, CACNA2D3, UMPS, STK10, CDH6, NOP14, NOC3L, DNAJB12, TFPI2,
UFM1, APOBEC3A, FOSL1, RTN2, DNAJC7, AMIGO2, COTL1, PEA15, TNFAIP2, CLDN1, NFKB2, CDSN, CTBP2, SDC1, TRMT61A, HNRNPD, EIF3J, GRWD1, TIMM13, EXOSC8, CARD10, DACH1, EREG, MEIS2, PSTPIP2,
ITGA6, CSF2RB, MSLN, ALDH3A1, PLK2, UPK1B, ANXA5, ZC3H4, OSBPL10, SERPINB2, IFRD2, PRMT5, CX3CR1, HSPA1A, PRMT1, S100A12, IL1B, ERAP2, RELB, PCP4, FCN1, TMEM176A, PAWR, VWA8, SPRY2,
C1QBP, TPBG, BASP1, TIMCC, IL1RN, HEY2, AQP9, MRPL57, NEFH, PPP1R15A, SET, CD200, PON2, PTGS2, FGL2, IFIT1, SLC7A1, AVEN, TRIM29, PDIA3, NHP2, ROBO1, CES1, JCHAIN, TIMM9,
PUM3, PSAT1, CHMP6, SNRNP40, MSMB, NFKB1, HEATR1, KPNB1, LARP1, FUT1, PSMC3, G0S2, PDGFA, EXOSC5, ZMAT3, FAM216A, SLC17A3, MRTO4, SLC7A11, NLE1, RFC3, MCTP1, TNFRSF12A, ASCC3, TGM2,
VAPB, FHL2, IFIT3, GALE, TRIP6, DKK4, MICALL1, CDC42EP1, EIF2S3, SLC47A1, MYC, DLC1, QPCT, MRPL24, CD19, TES, LST1, UTP14A, SERPINA1, SLC35F2, ALDH1B1, BHMT, DEFB4A, SUPV3L1, LILRA1,
KRT23, CYP1A1, SRM, AMOTL2, SAMHD1, SORBS3, SEMA3B, SLC6A14, EXOSC2, DKK1, NEDD4, PFAS, CASP1, PPBP, AXL, CD36, BCAM, MRPS30, RRS1, RABEPK, GADD45A, GPR37, JADE2, ZFP36L1, EPPK1,
PPIF, FCER1A, RBM3, WDR43, FCGR3B, BYSL, AIMP2, THBS1, UBE2G2, RXRA, NPR3, RCN1, CYB561, CAVIN1, RAB32, BPIFA1, EWSR1, SLC3A2, S100P, TGFBI, MICAL2

Down-regulated or lower (246):
HSD17B2 NDRG1 CIB1 MTUS1 POLB AHCYL1 MAN1C1 CD52 TMEM255A SCD5 NAV2 AK4 FGF9 RNASE1 CRYZ RBP1 MXRA5 ANKRD49 LEPR SLC19A2 CLCA1 VLDLR CABIN1 PMP22 VIM
TMEM45A ALOX5 FCGBP APOD ATP6AP2 SPARCL1 DCN NMU CHPT1 MPC2 COL6A1 CPNE3 COL11A1 BCR UCHL1 GJA1 CXCL12 HS3ST1 OPN3 INSR ACTA2 NPTX2 TST TPST2 GBP2
SCPEP1 COL1A2 PDGFRA CTSB MGP ENPP4 TAGLN KAZN SNX2 NTRK2 SSBP2 SULT1A1 KRT20 APOE CAPG SDC2 C1QB GSTP1 IGLL1 TFRC BEX4 SFRP4 ARG2 TPD52L1 IMPA2
ITGAV DEPP1 TENT5A TBPL1 IDH1 CTSK ECI2 COL3A1 RHOBTB3 HLA-DQA1 CHI3L1 ACSF2 ZDHHC11 PLA2G15 PTPN1 EFHD1 DEPTOR NRIP3 CTSZ JAG1 PSD3 SAP30 GOLGA8H GPNMB YPEL5
PDP1 BNIP3L GGA2 ZNF395 TSPYL5 MGST3 SSPN ARMCX2 GALNT12 A2M MT1F MMP2 COL6A3 HADHB CD9 RCAN1 F13A1 GRAMD4 CYTH1 LGR5 ADAMDEC1 SH3BGRL PEG10 AKR1B10 TIMP4
SLCO2B1 PLP2 DBI AEBP1 IGFBP5 HMGCR PGK1 RETREG1 NARF VSIG4 TSPAN7 ADD3 ITM2A RAP1GAP GCH1 CYBRD1 GREM1 PPP1R3C SARAF PHYH UCP2 GEM HSBP1 AQP1 MAOA
MPC1 MS4A4A XYLT1 STX7 INSIG1 GOLGA8A IL1R1 SCN3A WSB1 RSBN1 LGALS3 MXRA7 GRIA2 COL1A1 CAMK2N1 RGS16 ARMCX1 ATP10D RIMS3 NID2 CCL13 GPX3 CEACAM7 NHERF1 COL4A3
SELENOP LGMN RAD9A CALCOCO2 ANKMY2 GSDMB OLFM4 FOXO4 CRIP1 VAT1 C1QA MLF1 SLC1A1 ARL6IP5 GNPTAB PGRMC1 SPINK1 MAN1A1 LDLRAD4 EFEMP1 ITM2C CPE IDI1 GALNT7 DIP2C
SPP1 ALOX5AP HNRNPH2 CKB FUCA1 DAB2 CDH1 RAB33A GABARAPL1 ATP6V0E2 VEGFA CFD C2CD2L SDCBP MSX1 NUPR1 HGSNAT PLAAT4 ITPR1 TCEAL9 GLUL PHKA1 ARNT2 TPD52 SRPX
BEX1 MAGED1 ASAH1 ENO2 SC5D RAB11FIP1 CPT1A HBB PTK2B LBH MAF LUM TMSB15A ATP8A1 IQGAP2 SOCS1 DSP DDIT4 OAT ABAT PRAME

Gene set: Dichlorophen
